Organism: Mus musculus
Source: Enrichr library SysMyo Muscle Gene Sets
Set type: genes differentially expressed in disease samples or models against controls
Resource: http://sys-myo.rhcloud.com/

Up-regulated or higher (300):
Sde2, Nsun2, Psmd14, Fcgr1, Nme1, Tnf, Itprid2, Arpc3, Mmp13, Fyb1, Psmd12, Ms4a7, Angpt2, Pno1, Uap1l1, Znhit6, Eef1e1, Mefv, Ptgr1, Abi1, Rnf4, Plaur, Edem1, Slc38a1, Hexb,
Ipo5, Tpd52, Pdpn, Lgmn, Il10rb, Azin1, Areg, Kcnn4, Tnfaip3, Smox, Il10, Actr2, Sowahc, Ctsl, Slc6a8, Chil3, Saa3, Atp6v1b2, Ccdc71l, Bst2, Ereg, Hmox1, Il7r, Atp6v1h, Psat1,
Tank, Lrp1, Phlda1, Fus, Mex3c, Ifi204, Gdf3, Slc37a2, Hnrnpm, Psma1, Igf2bp2, Osbpl8, Mcfd2, Bccip, Bax, Tlr2, Lamtor3, Rnf149, Cd68, Ldlrap1, Npc1, Fancl, Rab32, Ccl12, Itgb2,
Ccl2, Mrpl18, Jmjd1c, Rilpl2, Rab8b, Fabp7, AF251705, Lgals3, Cd300lf, Gde1, Ppbp, Acadl, Olr1, Por, Atp6v1a, Rgs1, Mdfic, Ahsa1, Il1a, Ncapg2, Uqcrfs1, Ifrd1, Slbp, Fam241a, Nipsnap3b,
Aprt, Togaram1, Glipr1, Tcp1, Nptn, Naa50, AI504432, Ppp2r1b, Lyar, P2ry10b, Fnip2, Tnfaip2, Slc35b1, Atp6v1c1, Dtnbp1, Ifi44, Prpf3, Slfn4, Hsd17b12, Strap, Cotl1, Stx12, Scarb2, Adora2b, Abracl,
Ell2, Fosb, Capg, Snrpa1, Rab20, Tubb6, Il1b, Gtf2f2, Pcgf5, Mrps18c, Sod2, Trappc10, Rad17, Ppa1, Tlr13, Ms4a4b, Cmpk1, Tpi1, Mocos, Gpr84, Lhfpl2, Hilpda, Adss1, Fnip1, Rnf213,
Ezr, Dcaf13, Hif1a, Lrpprc, Pdia6, Eif4e, Ddx39a, Cln5, Cdc42ep4, Slfn2, Spdl1, Plac8, Dppa3, Pspc1, Igf2r, Gtf3c6, Cela1, Bcl2l11, Atp6v0d1, Pfdn4, Snrpd3, Atad2b, Dnajc19-ps, Prdx6, Basp1,
Pik3r5, Adam8, Hsp90b1, Snrnp27, Snx24, Stx11, Zc3h15, Sdcbp, Gm9892, Anxa2, Ptgs2, Ctsd, Washc5, Rbm7, Skap2, Gramd1b, Rn18s, Alg13, M6pr, Arl4c, Arg1, Serpine1, Slfnlnc, Tasl2, Slc66a3,
Uso1, Clec4d, Dmxl2, Mpeg1, Soat1, Map2k3os, Treml6, Cxcl3, Psmc6, Sik3, Vdac2, Metrnl, Agfg1, C9orf72, Zfand2a, Plek, Flvcr1, Rragc, Odc1, Cct8, Cbfb, Faim, Bcap29, Tbk1, Ccl7,
Bst1, Gga2, Gtpbp4, Bnip2, Slc15a3, Clec4e, Mdm2, Rabggtb, Ostf1, Cdt1, Mcm6, Dmkn, Cndp2, Ms4a4c, Aif1, Arhgap24, Akr1b8, Psma2, Msr1, Il1rn, Noct, Parp12, Cdca8, Dcun1d5, Flrt3,
Nlrp3, Cd200r4, Rheb, Eif1ax, Ube2a, Gpnmb, Snx1, Rnf128, Niban2, Id2, Adam9, Lrrc59, Cetn4, Atp6v1d, Cd44, Plin2, Vps35, Emp1, Anxa1, Fth1, Sqstm1, Clic1, Gnai3, Vps26a, Cd24a,
Ciao2a, Lonrf3, Spp1, Acp5, Ms4a6c, 2310022A10Rik, Dctn3, Osm, Dera, Itgb5, Tmem126a, Depdc7, Trappc2l, Bcar3, C1galt1c1, Gfpt1, Atf1, Cxcl1, Ola1, Ifngr2, Neat1, Rnh1, Usp18, Pkm, Manf

Set: MGS195 Murine prim myoblast Sdc4 deficient muscle injury 48h v uninjured GSE38870
Study: GSE38870
